Leflunomide-60 mg/kg in Corn Oil-Rat-Liver-0.25d
Rattus norvegicus, Enrichr library DrugMatrix

Set type: genes differentially expressed in rat or human cells and tissues after a compound
Resource: https://ntp.niehs.nih.gov/drugmatrix/

Up-regulated or higher (324):
A2m, Aadac, Abcb11, Abcc2, Abhd14b, Acaa1b, Acaa2, Acadl, Acadm, Acads, Acadvl, Acox1, Acsl4, Actl6a, Adi1, Ahcy, Aif1, Akr1c14, Alas2, Alcam, Aldh3a2, Anpep, Apcs, Apoa1, Apoa5,
Apoe, Araf, Asgr2, Aspg, Tat, Atf3, Atp1b1, Atp5mc3, Atp5pb, Atp6ap2, Atraid, Avpr1a, Baat, Babam2, Bckdhb, Bet1, Bola1, Bpnt1, Bsg, Btg2, Bzw1, C17h6orf62-ps1, C1qbp, C5l1, C9,
Ca5a, Carhsp1, Cbr4, Ccdc126, Cd14, Cd1d1, Cd302, Cd3d, Cd63, Cd74, Cd99l2, Cdc42, Cdc50a, Cdo1, Ceacam1, Cept1, Chka, Ciapin1, Cib2, Cideb, Clns1a, Clpx, Cnppd1, Col4a1, Cox19,
Cox7a2l, Cpq, Cpt2, Crem, Ctsl, Cxcl1, Cxxc5, Cyb5a, Cycs, Cyp17a1, Cyp1a1, Cyp1a2, Cyp2c22, Cyp2c6, Dcxr, Dhfr, Dio1, Dmgdh, Dnajb9, Dohh, Dpyd, Dusp5, Echs1, Eef1b2, Eif2b4,
Eif2s1, Eif5, Eln, Enpp2, Ephx2, Fabp7, Fads2, Fam98a, Farsb, Fcgrt, Fcna, Fmo1, Fmo5, Foxa2, Ftcd, Furin, Gadd45a, Gckr, Gda, Gdi2, Gemin6, Gjb1, Gk, Glmp, Gls2,
Glyatl2, Gne, Gnmt, Gnpnat1, Grpel1, Gsta2, Gstp1, Gusb, Hacl1, Hadh, Hoga1, Hpn, Hprt1, Hspa8, Hspb8, Hspe1, Htra1, Idh3g, Ier2, Insig2, Itih3, Itih4, Itpa, Jtb, Jun,
Kansl2, Klkb1, Kynu, Lamtor1, Ldha, Ldhal1, Lias, Lrp11, Lrpprc, Macroh2a1, Mal2, Marchf6, Mat1a, Mat2b, Mbl1, Minpp1, Mmp2, Mrfap1, Mrpl17, Mrpl9, Mrps24, Mrps35, Msrb1, Mst1, Mterf4,
Myo1b, Naxe, Ndufa5, Ndufb11, Ndufb8, Nek7, Nfe2l2, Nipsnap1, Nqo1, Nr0b2, Nr1i2, Nsun2, Osbp, Osbpl9, Osgin1, Pbld1, Pcca, Pck1, Pdia5, Pdk4, Pemt, Pfdn1, Pfkfb1, Pgam1, Pgcka1,
Pgk1, Pigr, Pigu, Pkdcc, Plau, Plekhf1, Plg, Plk2, Plpp3, Plrg1, Pnrc1, Pnrc2, Pold4, Polr2g, Pon1, Ppa1, Ppie, Ppif, Ppp1cc, Ppp2r1b, Prdx4, Prodh2, Psma5, Psma6, Psmc1,
Psmd6, Psmg1, Ptgis, Ptprj, Pttg1ip, Puf60, Rack1, Rbp1, Rdh7, Retsat, Rexo4, RGD1564906, Rmi1, Rnf128, Rpl10a, Rpl12, Rpl18, Rpl23, Rps10, Rps15, Rps20, Rps6, Rraga, RT1-Da, Sar1b,
Scp2, Sdf2l1, Sec11a, Selenbp1, Selenof, Selenop, Selenow, Serpina10, Serpina3c, Serpina3n, Serpind1, Sert1, Shmt2, Slc10a1, Slc25a20, Slc25a25, Slc26a8, Slc2a2, Slc38a2, Slc38a3, Slc4a4, Slc66a2, Slc6a12, Slc6a13, Slco1a1,
Sparc, Spp2, Srsf11, St3gal6, Steap3, Stradb, Stt3b, Sub1, Sult2a1, Tarbp2, Tbce, Tfam, Timm10, Timm13, Timm23, Timm8a1, Tm4sf4, Tmed2, Tmed7, Tmem14c, Tmem176a, Tmt1a, Tpp1, Trap1, Trib1,
Tsku, Tspan12, Ttc1, Txndc15, Tyrobp, Ube2b, Ubl4a, UGT1A6, Upb1, Uqcrc2, Urah, Usp5, Vegfa, Vps25, Vps29, Washc3, Wbp2, Wdr11, Wfdc2, Xylb, Yipf1, Yipf5, Zfp36, Zfp36l1

Down-regulated or lower (276):
Akr1a1, Etfb, Cul3, Nit2, Sigmar1, Smim14, Tm9sf2, Ndfip1, Rps8, C4bpa, Hmgcs1, Anapc2, G6pc1, Nme2, Pacc1, Mxd4, Fetub, Tpt1, G0s2, Dgat2, Sdhb, CES5, Rpl10, Pecr, Mvd,
Ugdh, Tsc22d1, Ugp2, Hsd17b6, Fahd2a, Lipc, Adra2b, Abat, Rai14, Rnase4, Chpt1, Arhgef19, Cisd1, Adh1c, Srd5a1, Herpud1, Vmp1, Ndufb10, Pyroxd2, Aadat, Stbd1, Txn1, Aasdhppt, Rps17, Pcbp1,
Mif, Ppp1r3c, Sypl1, Cyp2e1, Atp5f1a, Secisbp2l, Oaf, Enpp3, Rpl29, Gstm1, Gsta3, Fgb, Sorbs1, H2az2, Lrp1, Cyp7a1, Sdhd, Ltap1, Rbbp7, Fasn, Smco4, Mtarc1, Tgoln2, Prph, Samm50, Chchd3,
Bkgd, Cdv3l1, Cyp3a18, Nipsnap3a, Grhpr, Dhrs1, Hmga2, Icam1, Tacr1, Nsdhl, Acss2, Mpc1, LOC120102456, Pklr, Pxmp2, Pon2, Ak2, Akap4, P4hb, Wbp1l, Gck, Alad, Rnf130, Park7, Zfp354a,
Adtrp, Psmb7, Acat1, Stac3, Serping1, Bri3, Ebp, Nr1h4, Ppp4r3a, C3, Ppp2ca, Fbxw5, Ndufs2, Phb2, Glod5, Cyp2c11, Mgst1, Hspa5, Glul, Psmd2, Slc7a9, Mrps16, Prelid1, Lamtor2, Atp6v0b,
C2, Prdx1, Pabir1, Acly, Tst, Ddc, Gbe1, Smad5, Serpina11, Cisd3, Aldh6a1, Msmo1, Cldn3, Ndufb7, Nop10, Fth1, Tspan31, Ybx1, Isca2, Cdip1, Nfib, RGD1561181, Gstt3, Katnbl1, RGD1565157,
Idi1, Tsen34, Mpnd, LOC120101643, Pnp, Cpb2, Asic3, Vps51, Map2k5, Hp, Comt, Ghdc, Adhfe1, Wsb2, Tmbim6, C13h1orf115, Slpi, Cxcl12, Hibadh, C1s, Hsd17b10, Apoa2, Cyp4f6, Ndufa3, Smap2,
Cltc, Kcna2, Tram1, Psma2, Depp1, Anapc11, Rab5if, Dnajc3, Inhbe, Tmem248, Mrps5, Ankrd46, Sdc2, Shfl, Vtn, Os9, Mrps28, Nedd4, HSD3B, Rps19, Rbm8a, Lamtor4, Rida, Rarres2, Ak3,
Dstn, Acsl1, Mgat4b, Copb2, Degs1, Tmem150a, Ndufv2, Churc1, Hrg, Alb, Smpd1, Gtf2h5, Serpina3m, Pah, Smpdl3a, Cyp51, Cyp3a23-3a1, Psmb3, Cfi, Fabp1, Sumo3, Ang, Hao2, Wdr83os, Lage3,
Tmem205, Cyp8b1, Vkorc1, Akr1d1, Psmd11, Cyp2a2, Sult1e1, Pmvk, Uqcrh, Pts, Slc22a18, Rpl39, Nit1, Esd, Nrep, Adora3, Rrp7a, Perp, Popdc2, Rps5, Dlc1, Sult1a1, Atp5mf, Hnrnpm, Zc3h15-ps3,
Banf1, Gc, Azgp1, Amfr, Rpl6, Tbca, Tgm2, Acox2, Reep6, Nlgn2, Tcea3, Ca3, Apoc1, Hsd17b2, Kmo, Eif3g, Atp5f1c, Copa, Npc2, Rdh16, Ccl6, Dusp2, Hrk, Clta, Tubb4b
